Genes Down-Regulated In Expression In SA01 Vs VUB03 NPCs GSE7178
Homo sapiens, Enrichr library HDSigDB Human 2021

Study: GSE7178
Set type: gene signatures collected for Huntington's disease research
Resource: https://www.hdinhd.org/

Genes (48):
- RAP2C (RAP2C, member of RAS oncogene family)
- ATP6AP2 (ATPase H+ transporting accessory protein 2)
- LAMP2 (lysosome associated membrane protein 2)
- EIF2S3 (eukaryotic translation initiation factor 2 subunit gamma)
- KDM4B (lysine demethylase 4B)
- BEX4 (brain expressed X-linked 4)
- WDR44 (WD repeat domain 44)
- BIRC8 (baculoviral IAP repeat containing 8)
- SEPTIN6 (septin 6)
- CDC42SE2 (CDC42 small effector 2)
- PSMD10 (proteasome 26S subunit, non-ATPase 10)
- RBBP7 (RB binding protein 7, chromatin remodeling factor)
- ZNF558 (zinc finger protein 558)
- ITGB1BP1 (integrin subunit beta 1 binding protein 1)
- MOSPD2 (motile sperm domain containing 2)
- MBTPS2 (membrane bound transcription factor peptidase, site 2)
- TCEAL1 (transcription elongation factor A like 1)
- SLC25A14 (solute carrier family 25 member 14)
- NKAP (NFKB activating protein)
- XIAP (X-linked inhibitor of apoptosis)
- HSDL2 (hydroxysteroid dehydrogenase like 2)
- PDHA1 (pyruvate dehydrogenase E1 subunit alpha 1)
- ENOX2 (ecto-NOX disulfide-thiol exchanger 2)
- PURA (purine rich element binding protein A)
- TRAPPC2 (trafficking protein particle complex subunit 2)
- HELQ (helicase, POLQ like)
- MRPS33 (mitochondrial ribosomal protein S33)
- ELP5 (elongator acetyltransferase complex subunit 5)
- AIFM1 (apoptosis inducing factor mitochondria associated 1)
- PRDX4 (peroxiredoxin 4)
- UBA1 (ubiquitin like modifier activating enzyme 1)
- UBE2A (ubiquitin conjugating enzyme E2 A)
- USP11 (ubiquitin specific peptidase 11)
- DCAKD (dephospho-CoA kinase domain containing)
- XPNPEP3 (X-prolyl aminopeptidase 3)
- CHM (CHM Rab escort protein)
- C1GALT1C1 (C1GALT1 specific chaperone 1)
- PABIR3 (PABIR family member 3)
- EIF2S3B (eukaryotic translation initiation factor 2 subunit gamma B)
- MORF4L2 (mortality factor 4 like 2)
- FUNDC1 (FUN14 domain containing 1)
- RNF213 (ring finger protein 213)
- NDUFB11 (NADH:ubiquinone oxidoreductase subunit B11)
- MCTS1 (MCTS1 re-initiation and release factor)
- DDX3X (DEAD-box helicase 3 X-linked)
- MTMR1 (myotubularin related protein 1)
- ZNF557 (zinc finger protein 557)
- TRAPPC3 (trafficking protein particle complex subunit 3)
